Organism: Mus musculus (genes given as human orthologs)
Source: Harmonizome dataset RummaGEO Gene Perturbation Signatures
Set type: gene perturbation
Association: gene-gene perturbation associations by differential expression of genes across RNA-seq samples from NCBI GEO
Measurement: gene expression by RNA-seq

Increased expression (355):
ABCC5, ABCF2, ACVR1C, ADAM15, ADAMTS3, ADAMTSL4, ADCY6, ADGRB2, ADGRE1, ADGRL1, ADK, ADPGK, ADPRHL1, AFAP1, AGBL1, AHCYL2, ALDH2, ALOX5AP, AMOTL1, AMPD1, AMPD3, ANKRD22, ANKRD55, APOBEC2, ARF3,
ARL5A, ASS1, ATN1, ATOH8, ATP1B1, B3GALNT1, B4GALT4, BCAM, BEGAIN, BMP7, BPIFB4, BTC, BTK, BTLA, C9orf43, CACNA1I, CACNB4, CACNG4, CARD9, CCDC126, CCR8, CD248, CD4, CD40LG, CD81,
CDC42EP4, CDH24, CDHR3, CEP85L, CGNL1, CISH, CKAP4, CKB, CLDN7, CNKSR3, CNPY1, CNST, COL11A2, CORO7, CRISP1, CTDSPL, CUBN, CXXC5, DAP3, DDC, DDR1, DGLUCY, DISP1, DNAJC27, DRC1,
DST, DUOX1, DYRK4, ECM1, EEIG1, EFNA4, EHBP1, ELAVL4, ELFN1, EMILIN1, ENO2, ENPEP, EPHB6, EPHX1, ERC1, ESPN, ESPNL, ESRRB, ESRRG, ETV1, EXT1, FAM171A1, FAM221A, FAM81A, FBLN1,
FBXL22, FLOT2, FLT3LG, FSD1L, GABRR2, GALM, GALNT10, GATA1, GATA3, GGACT, GLDC, GNB4, GNG12, GPAT3, GPC1, GPR162, GPR83, GRIFIN, GRIK5, GTF2IRD1, HAP1, HLA-DOB, HMCN2, HMGN3, HNRNPLL,
HOXA4, HR, HSPA12A, ID1, IFT80, IFT81, IGF1R, IGFBP4, IGSF23, IGSF9, IL19, IL2RA, IL9R, IMPG1, INF2, INKA1, INKA2, INPP4B, INPP5F, IQCF5, IRAK3, IRF6, ITGA6, ITGA9, ITGB3,
ITIH5, ITM2A, IZUMO1R, JUP, KCNH2, KHDRBS3, KIF13A, KIRREL1, KITLG, KLHDC2, KRT10, LAMA5, LAMC1, LBP, LDLRAD3, LGMN, LHFPL1, LMAN1L, LPCAT1, LRIG1, LRP1, LRRN4, LYL1, MAP6, MAPK8,
MBOAT1, MCU, MEX3A, MFHAS1, MGRN1, MICALL1, MICU1, MLEC, MLLT6, MOGAT2, MTMR3, MTX2, MUC3A, MYO18A, MYO1E, MYO6, NACAD, NAV1, NCOA3, NEDD4L, NFIX, NHLRC1, NHSL2, NOL4L, NREP,
NUGGC, P2RX7, PACSIN1, PADI3, PAFAH2, PAG1, PARD3B, PARD6G, PCSK1, PDE4C, PDHA1, PDLIM4, PDZK1IP1, PHC3, PHLDB1, PHTF2, PIERCE1, PIGZ, PIK3R2, PIP5K1B, PITPNM2, PITX1, PKP4, PLAUR, PLEKHA7,
PLEKHA8, PLXNA1, PLXND1, PODXL, POLG, POU2AF1, PPM1L, PPP1R13B, PRDM16, PRKAR1B, PROS1, PRRT2, PTGIR, PTK2, PTMS, PTOV1, PTPN7, PTPRF, PTPRN, PWWP2B, QSER1, RALGDS, RALGPS1, RAMP1, RAPGEFL1,
RAPSN, RARG, RASGRP1, RB1, RBPMS2, RCBTB1, RCN1, RERE, RNPEPL1, RRAGD, RREB1, RTKN2, RUNX1, SALL2, SAMD13, SBF2, SBK1, SCMH1, SCRIB, SDC3, SEMA7A, SEPTIN8, SGK3, SGMS1, SH3GL3,
SH3PXD2A, SIAH3, SIRAL1, SKI, SLAMF1, SLC22A3, SLC25A23, SLC30A2, SLC36A4, SLC5A9, SLC67A1, SLC7A8, SLC8A2, SNAP47, SNN, SOCS2, SOCS3, SORCS2, SPAG6, SPMIP4, SPRY1, ST3GAL2, ST6GAL1, ST8SIA6, STARD9,
STC1, STXBP6, SYP, SYTL1, TAC3, TASP1, TBX19, TESC, TGFBR1, TGIF2, TIAM1, TIMP2, TLR5, TMCC3, TMEM108, TMEM158, TMEM164, TMEM176A, TMEM176B, TMEM273, TMEM64, TNFRSF25, TNFRSF4, TNFSF4, TNNI1,
TREML2, TRIB2, TRIM9, TRPM1, TSC22D1, TSHZ3, TSPAN32, TUBGCP4, TULP4, TWSG1, UBXN11, USP27X, USP33, USP45, USP6NL, VASN, VILL, WFDC2, WNT4, XK, XXYLT1, ZBTB7B, ZCCHC24, ZDHHC23, ZNF205,
ZNF326, ZNF467, ZNF750, ZNRF3, ZSCAN29

Decreased expression (332):
SLCO3A1, C17orf67, S100A10, PIK3CG, CLDND2, ADAM8, PLSCR4, SMYD1, REXO2, DNAJC15, DENND4A, GZMM, BEND4, DENND3, HSPA8, SRGAP3, NPTN, ITGA7, EFCAB6, TSPAN2, TMBIM1, BNIP3L, JCHAIN, SYTL3, AGL,
FRMD4A, GOLM1, PTPN4, S100A1, CLSTN1, PIM2, BST2, SOS2, CHD7, PLEKHA6, PKP2, FAM174B, ACTG1, FHL2, MCOLN2, FGD6, GNG2, OGFRL1, CTSW, EMILIN2, SLC2A3, ATP2B4, IGFBP6, GPR55, SEMA4F,
RAB8A, FAM78B, MMD, ZBTB32, PDE7A, P2RY12, RRP12, LST1, EFEMP2, ELOVL7, LRP12, CXCR6, PLEKHM3, SUGT1, SLC37A4, CD38, NKG7, MUC1, CEMIP2, DAPK2, LRRK2, TMEM171, SAMD9L, UNC119B, SEC24D,
CD93, PRR5, ATP2A1, MCTP2, IL12RB2, SIRT3, LAMB3, ENDOD1, GARIN3, RILPL2, CABLES1, MVB12B, RNPEP, HAAO, GCNT2, PLS1, TUBB3, LDAF1, KLHL23, PSTPIP1, AS3MT, TCEAL1, CD160, DYNLT5, VLDLR,
ADAM19, APPL2, TRIM13, ACSF2, KIF5C, PIR, IL18, KLK8, GALNT3, F2RL1, SNTB2, TMEM123, CEND1, MX1, MXI1, LTB4R, MYO1F, CST7, SYT5, UNC93B1, B4GALNT1, TTC12, PPM1N, MARCHF3, PTPRJ,
GALNT9, LIMS2, TRPC1, POM121L2, PRKRA, SCRT1, DSE, STK32C, NTRK3, OAS3, TMEM205, ZNF436, SLA2, PGM2L1, LXN, SUSD3, GIPC3, SNX10, PIK3AP1, RAB27B, GPR160, STX11, EFCAB7, C12orf75, ZCCHC18,
CHCHD5, KCNK7, SLC45A1, ARFGEF3, H1-0, LCK, LIMK1, ARL6IP5, ISG15, OLFM1, PGLYRP1, OPTN, LRRK1, EFHD2, ERMP1, PLAC8, RNF130, STAC2, NRBP2, RTP4, PAFAH1B3, TTC39C, ARHGAP26, OSTF1, NKX6-1,
ALPK2, ECI1, GSN, CTSC, SLC41A2, LGALS3BP, TREX1, KIF19, CD8B, P2RY14, CD72, UGCG, BIN1, FNDC3B, LYPD6B, ARHGEF25, AFDN, RNF43, RAB39B, PPP1R3G, PLD2, SYNGR3, CRACDL, SPACA9, EOMES,
POU6F1, WSCD2, CHST11, FAM241A, IGSF5, MTMR1, MYO18B, PVRIG, IRF7, FAM117B, KLRK1, IL18RAP, PLOD2, GOLIM4, TRIM36, TNFSF10, ECH1, SLC25A53, BIVM, TMPRSS11D, CPOX, CHSY1, AHNAK, TUBB4A, RNF135,
TASL, PLEK, ANXA9, VSIG10L, PLTP, THEMIS, SLC39A6, ECHDC2, PRR13, PPP3CC, SCPEP1, PLCD1, CERCAM, PLCG2, CD8A, CNRIP1, LY6G5B, IGSF10, CEP85, FXYD1, PYGL, DMWD, TIGIT, BAIAP3, RPS6KC1,
LIN28B, FOXRED2, PLXDC2, ANXA4, SLAMF7, ARID5A, SH2B1, RPL22L1, BCO2, SYT11, ABCB1, PRELID2, NT5E, CCDC50, JDP2, HIP1R, GPLD1, NUMBL, ATP8B4, NEDD4, GNPTAB, UCHL1, ITPRIPL2, GABARAPL1, NOXO1,
SMPDL3B, NCALD, INSRR, DOCK6, GCH1, CTNNBIP1, CLNK, CRELD1, KCNC1, SVIP, DKKL1, PPARG, LGALS3, NAPSA, B3GNT5, MGARP, LAX1, DUSP9, GCM2, PRSS16, BCL2L2, LTK, CFAP300, TMEM51, DNAJB6,
UPP1, NMRK1, CD48, CYSLTR2, RNF122, DIPK2A, CD96, HOPX, GNA13, PIGQ, ARMCX1, SOAT2, ALDOC, MALT1, CD79B, S100A4, YBX3, CEP250, IER3, TMEM45A, MED12L, CEP126, HIP1, CALHM6, MEGF11,
ITGAD, JAK3, PRR36, ARL11, PARP16, FZR1, PEAR1

Gene list: GSE129772_2_v_1_runx3_mouse
wt effector cd8 positive cell lymphocyte vs runx3ko effector cd8 positive cell runx3 ko lymphocyte (RummaGEO, )
Study: GSE129772
Link: https://rummageo.com/term-search?q=GSE129772
